Organism: Mus musculus (genes given as human orthologs)
Source: Harmonizome dataset RummaGEO Gene Perturbation Signatures
Set type: gene perturbation
Association: gene-gene perturbation associations by differential expression of genes across RNA-seq samples from NCBI GEO
Measurement: gene expression by RNA-seq

Increased expression (202):
PLEKHG3, SOD3, SIDT2, DYNLL2, LPIN2, TYR, CRYGN, NPHS1, SPEN, TTC17, RTN4, FADS2, ABCD2, CAPNS1, COTL1, FAS, UPP2, NFKBIA, DUSP8, FAM81A, VCL, ACP5, DOK5, COQ10B, SMPD3,
C16orf90, ARL1, EGFR, EDEM1, HSPA1A, CEBPG, EPB41L2, CCDC117, ZNF106, MIS12, PPP1R15B, H3C13, RPL31, CRKL, ZNF473, TOM1L2, LPCAT3, SMCR8, NRN1, C8A, LUC7L, DOK6, CLK4, LPL, SURF6,
APOBEC1, CAMKK2, GPBP1, PWP2, DPAGT1, RLF, ISOC2, HSD17B13, RAB7A, MAVS, GCH1, PHAF1, HSD17B2, TAF4B, DIPK2A, PPL, NCOA3, ORMDL3, HNRNPA3, CYP2F1, GRIP2, HOPX, RPS27A, MAPKAPK3, NEK1,
DLL1, NOC3L, NUTF2, SH2B2, FRRS1, OXSR1, HIVEP1, DNAJB9, TUG1, INPP1, ATXN2L, RRN3, MMD, DHX8, TRIM47, SRPRA, USP36, SLA2, MKNK2, CRIM1, MAL2, NFE2L1, SNX22, FOXK2, CCND1,
WHR1, DDX5, MTUS1, HSD17B11, RASAL2, RNF186, RPL12, PTBP1, ETFBKMT, RARG, MCL1, SLF2, SEC11A, RAB9A, CISD1, NRP1, EMILIN1, GOLT1B, NSD3, TAF8, GREM2, RERG, SLC36A4, CYTH4, H2AC19,
WDR37, SUPT6H, XYLB, ADAM11, DHRS9, MORC3, B4GALT5, PPRC1, NEK9, R3HDM1, CSPG5, HPN, PHF8, BAZ1A, CCDC24, UBE2F, SARAF, BHLHE40, P4HA1, HNF4A, RAB6A, PSMB8, LAS1L, HEBP2, NR2C1,
DNAJB1, RPL5, FTL, BAG3, SLC22A3, IRF7, HYAL1, ABCG1, SUMO1, GCC1, OSBPL9, USP50, SEL1L3, KCNA2, RPS15A, PARD3, RNF214, SH3BGRL, DLEC1, XBP1, FOXO3, SRP72, GHITM, TMEM135, EHHADH,
RNF24, CCDC152, RPL35, SEC61G, BCL6B, PTPRU, HSPE1, SETD5, REV1, GPAT4, USP12, SLC5A3, LY6E, TMC3, YTHDF1, ZFAND6, HDDC3, PCOLCE2, KYAT1, USP1, CENPW, GM2A, ATP5MC2, RPL11, DDAH1,
ULK4, MLXIPL

Decreased expression (179):
ABCA12, ABCA5, ABCD4, ABHD18, ABHD4, ACCS, ACOT6, ACTG1, ADRB3, AGL, ALAS2, ALDOB, ANPEP, APOH, ARHGAP18, ARL6, ASB7, ASH2L, ASPNAT, ATP8B4, B4GALNT1, BCHE, BLM, BLNK, BRSK2,
C12orf56, CAMK2B, CATSPERZ, CCDC125, CENPP, CHIC1, CHURC1, CNOT6, CRB3, CREG1, CSNK1G3, CUL9, CYP4X1, CYP8B1, DAO, DISC1, DNAI1, DNAJC30, DNMT3B, EFCAB5, ELOVL3, EMP2, ENHO, ENPP1, EPHB1,
EPS8L2, ERG28, FAABTP, FBXL5, FBXO44, FCRL5, FGF2, FIGN, FOXA2, FOXP1, FRAT1, GATD1, GCC2, GNPDA1, GPAT3, GPR155, GRAMD4, HERC3, HGSNAT, HLCS, HTATIP2, HUS1B, INPP5B, IWS1, KCNK10,
KHDRBS3, KIAA1549L, KYNU, LARS2, LGALS8, LRP12, LRP5, MANEA, MAP7, MBTPS2, MCC, MEOX1, MICAL2, MISO1, MMP14, MRPL27, MSI1, MTBP, MTDH, MTTP, MYOM2, MYOZ3, NEK4, NT5C, NT5C3B,
NUDCD1, NUP210, OMA1, OMD, OR9A2, PABIR1, PACSIN3, PARP2, PATZ1, PCDH9, PEDS1, PGD, PKIB, PLAAT1, PPIF, PPIP5K2, PRDM8, PRPSAP1, PRRG1, PSMG2, PTPN4, QNG1, QPRT, RAB4A, RASL11B,
RBP7, RC3H2, RNF11, RPGR, RPL36, RRM1, SAMD15, SAXO6, SCAMP1, SCARA5, SFXN4, SH3PXD2B, SLC16A4, SLC18B1, SLC1A4, SLC22A4, SLC26A1, SLC27A6, SLC35H1, SLC66A1, SLC6A15, SLC7A4, SNURF, SPATA7, SRGAP3,
SRXN1, STRADA, TAOK3, TARM1, TBCC, TBCK, TCF7L2, TCTN1, TMEM179, TMEM184C, TMEM191C, TMEM266, TMEM63A, TNIP3, TNR, TTPA, TUBGCP5, TULP3, UBE2U, UBR1, UNC13D, VPS36, WIF1, WSCD2, ZBTB37,
ZC3H12D, ZC3H6, ZFAND4, ZNF449

Set: GSE149075_8_v_0_foxa2_mouse
rna seq wt gw4064 veh liver age 8 12 weeks vs rna seq foxa2 ko gw3965 liver age 8 12 weeks (RummaGEO, )
Study: GSE149075
Link: https://rummageo.com/term-search?q=GSE149075
